AD-20-YO14_10uM
Homo sapiens, Harmonizome dataset NIBR DRUG-seq U2OS MoA Box Gene Expression Profiles

Dose=10uM, Ars-1620 targeting KRAS (Novartis, 137003167)

Link: https://pubchem.ncbi.nlm.nih.gov/compound/137003167
Set type: drug perturbation
Association: gene-drug perturbation associations by differential expression of gene following drug perturbation
Measurement: gene expression by RNA-seq

Increased expression (26):
TIMM8B, RPL36A-HNRNPH2, RPL34, NDUFB9, FTL, ATP5F1E, NME1, VAPA, RPL11, RPS16, RPL38, RPS18, BOLA2B, NAA10, RPS21, NQO1, RPL27, UPP1, MYL12B, ID3, ZNF90, MRPL13, LDHB, CT45A8, SCD,
XAGE1A

Decreased expression (15):
KRT17, DHRS2, IGFBP5, TPM1, GRN, MARCKSL1, CDKN1C, KRT75, OS9, GOLT1A, PPP2R1A, SMIM29, ALPL, PSORS1C1, MMP2
